# Mef2d KD mouse GSE47150 sample 956

Organism: Mus musculus
Source: Enrichr library Gene Perturbations from GEO
Set type: genes differentially expressed after knockdown, knockout, mutation or overexpression of the named gene
Resource: http://www.ncbi.nlm.nih.gov/geo/

Up-regulated or higher (236):
2410004B18Rik, Abhd4, ADSS, Aldoc, Amph, Arhgap33, Arl2bp, Arl6ip5, Arpc3, Atp5f1b, Atp5f1e, Atp5mj, Atp6v1d, Atp6v1g2, BC031181, Bcan, Cadm4, Camkk2, Camta1, Cat, Ccni, Cfl1, Ckb, Copz1, Cox4i1,
Cox5b, Cox6c, Coxfa4, Cpe, Cplx1, Csde1, Cst3, Ctxn1, Cyb5a, Cyc1, Cyth2, D430019H16Rik, Dbi, Dnajc7, Dynll2, Eef1a1, Eef1a2, Eid1, Eif4a1, Eif4a2, Eif4g2, Eif5a, Emc2, Fam107a, Fam171b,
Fgf13, Fkbp1b, Fus, Gabarap, Gcsh, Glrx5, Gm10269, Gm10335, Gm10709, Gm12191, Gm12481, Gm4076, Gm8225, Gng10, Gpr17, Gsto1, H2ac23, H2bc13, H2bc4, H3f3b, Hacd3, Higd2a, Hmgn1, Hmgn2-ps1, Hopx,
Id4, Idh1, Inpp5f, Itfg1, Jpt1, Kctd12, Kdm2b, Laptm4a, LOC100044627, LOC100503055, LOC100503721, LOC630855, Lsm4, Magee1, Manf, Mfge8, Mmd, Morf4l1-ps1, Mrfap1, Mrps33, Mt2, Mt3, Psap, Myl12b, Naca,
Nap1l5, Ncdn, Ndfip1, Ndrg2, Ndufa3, Ndufb11, Ndufb4c, Ndufc1, Ndufc2, Ndufs2, Nefl, Neurod6, Nfix, Nhp2, Nnat, Nop10, Npc2, Npm1, Cnp, Nrep, Nsmf, Nudt2, Oga, Olig1, Olig2,
Pantr1, Pdia3, Pebp1, Peg3, Phpt1, Pigp, Plpp3, Ppia, Ppp1cc, Ppp2r2b, Prdx1, Prmt1, Psmc2, Psmc3, Rac1, Rac3, Ranbp1, Rbm3, Rida, Snurf, Rnf5, Rnf7, Rpl10a, Rpl11, Rpl13,
Rpl13a, Rpl14, Rpl15, Rpl18a, Rpl23, Rpl23a, Rpl26, Rpl27a, Rpl28, Rpl31-ps12, Rpl31-ps17, Rpl32, Rpl35, Rpl36a, Rpl37a, Rpl38, Rpl4, Rpl5, Rpl7, Rpl7a, Rplp0, Rplp1, Rplp2, Rps10, Rps15,
Rps16-ps2, Rps19, Rps23, Rps27a, Rps28, Rps3a1, Rps5, Rps6-ps4, Rps9, Sbk1, Scamp1, Scarb2, Scd2, Sdhaf4, Selenof, Selenow, Serpine2, Sh3bgrl, Sh3gl3, Shroom2, Sirt2, Smdt1, Smim8, Snap47, Snhg11,
Snn, Snrpd2, Snx17, Srm, Srsf5, Stmn1, Stmn3, Synpr, Taldo1, Tbca, Tbcb, Tma7, Tmsb10, Tmsb4x, Trappc2, Trappc2l, Trappc3, Tspan3, Tuba1b, Tuba4a, Tubb2a-ps2, Tubb2b, Tubb3, Ube2d1, Ube2s,
Ube3b, Uba52, Uqcc2, Uqcrb, Vcp, Vxn, Wdr6, Ybx3, Ykt6, Zbtb18, Zfp46

Down-regulated or lower (364):
2410006H16Rik, 2900054C01Rik, 3110073H01Rik, Ackr1, Aco2, Acot7, Actb, Actr3b, Adcy1, Agpat4, Ahcyl1, Akap11, Aldoa, Anp32a, Ap2s1, App, Aprt, Arf1, Arhgap44, Arhgdia, Armcx1, Armcx3, Arpc5, Arpp21, Arrb1,
Asns, Atf4, Atp1b1, Atp1b2, Atp6ap1, Atp6ap2, Atp6v0c, Atp6v1a, Atp6v1c1, B2m, B830032F12, Basp1, BC010981, BC030308, Bex1, Bex2, Bloc1s2, Bnip3, Bnip3l, Bscl2, Bsg, C78339, Calb1, Camk2b, Camk2n1,
Camk2n2, Cbln1, Ccnd2, Ccng1, Cd200, Cd81, Cdc37, Cdc50a, Cdh13, Cdipt, Cdkn1a, Cdo1, Celf4, Chac1, Chchd10, Chchd4, Chmp4b, Chst1, Clu, Cntd1, Copg2os2, Crip2, Crlf2, Cs, Csrp2,
Ctnnd2, Cyb5r1, Cyb5r4, Dctn3, Ddn, Dhcr24, Dhcr7, Dnajc5, Dpysl2, Dstn, Dusp1, Dusp26, Dynlt1a, Dynlt3, Efnb3, Egr1, Ei24, Eif1, Eif1b, Eif3c, Eif3g, Elavl4, Elovl5, Elp5, Emc10,
Emd, Eno2, Erh, Ero1a, Esd, Fabp3, Fbxl16, Fbxw11, Fbxw7, Fdft1, Fdps, Fem1b, Fh1, Fkbp1a, Fos, Fscn1, Fth1, Fxyd6, Gabarapl1, Gabra1, Gabrb1, Gap43, Gapdh, Gars1, Gde1,
Ghitm, Glra2, Gm10268, Gm16374, GM19420, GM20309, Gm2710, Gm6402, Gm7334, Gm9790, Gna11, Gnai1, Gnai2, Gnaq, Gnb2, Gng3, Got1, Gpi1, Gpm6a, Gprasp2, Gpx1, Gpx4, Gria2, Grpel1, Gstp1,
Gucy1a1, Gucy1b1, H2-L, H2az1, Higd1a, Hk1, Hk2, Hmgb3, Hmgcs1, Hpcal1, Hpcal4, Hprt1, Hsp90ab1, Htr2c, Hycc2, Idi1, Ier3, Igfbp5, Igsf8, Ildr2, Ina, Insig1, Iqschfp, Irgq, Jph4,
Jund, Kdg4, Kif5a, Kifap3, Klf7, Klf9, Klhl23, L1cam, Lamtor5, Lclat1, Ldha, Lingo1, Lmo4, LOC100504949, Lrp11, Lrrc4c, Lsamp, Lsm14b, Map1b, Map2k1, Mapk1, Mapk3, Mcf2l, Mef2c, Mettl9,
Mif, Morf4l2, Morn4, Mpc1, Mrpl39, Msmo1, Mthfd2, Myadm, Myh10, Myl6, Nars1, Ndn, Ndrg1, Ndufa9, Negr1, Nell2, Nr2f1, Nrgn, Nrn1, Nrsn1, Nsf, Osbpl2, Paip2, Pcbp1, Pcdha2,
Pdxp, Pfkm, Pgam1, Pgk1, Pgm2l1, Pgrmc1, Pkm, Plcxd2, Plppr2, Plppr4, Plxnc1, Pmvk, Pnma8a, Pnma8b, Ppm1h, Ppp1ca, Ppp2ca, Ppp2r1a, Prkar1a, Prkcb, Prnp, Psmb6, Ptma, Ptp4a1, Pttg1,
R3hdm1, Rab15, Rab2a, Rab3b, Rab6a, Rab6b, Ramp3, Rapgef2, Rasgrf1, Rbfa, Reep1, Resp18, Rfk, Rgs17, Rgs2, Rgs4, Rheb, Cck, Rnf181, Rnf208, Rnf227, Rps17, Rras2, Rrp1, Rtn1,
Saraf, Sars1, Scg2, Scn3b, Sec11a, Sec23a, Sec61a2, Selenom, Selenop, Serinc1, Sertad4b, Sertm1, Slc16a2, Slc17a7, Slc22a17, Slc25a1, Gda, Slc25a46, Slc2a1, Slc2a3, Slc38a1, Slc3a2, Slc4a10, Slc6a7, Slc7a1, Slc7a3,
Slc7a5, Slco1c1, Slitrk1, Smim13, Smim48, Snap25, Sparcl1, Sphkap, Spock2, Sptan1, Sptssa, Sqle, Sqstm1, Srp19, Srp72, Ssrp1, Sst, Stard4, Stmn2, Stmn4, Stx1a, Sult4a1, Sv2b, Syn2, Synj1,
Syp, Syt1, Syt4, Tab2, Tafa2, Tagln3, Tceal3, Tceal9, Tenm1, Thrsp, Timm23, Tle5, Tmco1, Tmem130, Tmx2, Tnks2, Tpi1, Tppp, Tppp3, Tsc22d1, Tsen34, Tspan13, Tuba1a, Ube2v1, Usp22,
Vamp2, Vdac1, Vgf, Vopp1, Vsnl1, Vstm5, Wdr7, Ywhab, Ywhaq, Zc2hc1a, Zcchc12, Zcchc18, Zmat3

Study: GSE47150
